Set: Genes Changed In Microglial Cells Of zQ175DN Vs WT PMID32681824
Species: Homo sapiens
Database: Enrichr library HDSigDB Human 2021
Study: PMID:32681824
Set type: gene signatures collected for Huntington's disease research
Resource: https://www.hdinhd.org/

Genes (68):
LAIR1, ANK2, PHACTR1, LRRC4C, CST3, ARHGAP45, RBFOX1, OPCML, DCC, CADM2, CDH18, CCND3, GRM7, RORA, NRG1, ZEB2, LRFN5, SERINC3, FYB1, PLP1, IKZF1, CTNND2, NLGN1, MAGI2, NTM,
TTR, ANK3, NRG3, FGF12, PTPRD, SLC8A1, SGCZ, IL1RAPL1, PCDH9, NRXN3, GRIA1, EPB41L2, PLXDC2, CTNNA2, HEXB, CDH8, ADGRB3, LAIR2, LSAMP, NKAIN2, MERTK, P3H2, PENK, KCND2, TMCC3,
ROBO2, TENM2, KCNIP4, FGF14, CNTNAP2, SYT1, GRID2, MDGA2, NRXN1, CSMD1, DLG2, NEGR1, LRRTM4, LRRC7, ROBO1, LRP1B, TGFBR1, DIP2B
